Neuregulin (NRG) 24 hrs GSE69540 mcf7:208
Homo sapiens, Enrichr library MCF7 Perturbations from GEO

Study: GSE69540
Set type: genes differentially expressed in MCF7 cells after a perturbation
Resource: http://www.ncbi.nlm.nih.gov/geo/

Up-regulated or higher (331):
HSP90AA1, PGK1, WSB2, PAFAH1B1, UGDH, NQO2, H3-3B, HLA-G, FDPS, PLEKHB2, RNFT1, PSMD6, SEC23B, LOC100130331, SDCBP, TUBA1B, PCK2, VMP1, TUBB4B, HSP90B1, CD63, PHF1, PSMC1, CLU, PRDX5,
PSMD2, PSMB4, IER3, TAGLN2, TSTD1, CBR1, MSMO1, SHC1, CORO1C, MIR21, ACTN1, HNRNPA2B1, TOX4, DDIT4, PRKAR1A, PHLDA2, AMN1, PFN1P2, BAIAP2L1, IFI27, NAA50, AP1G1, MAPK9, SLC7A11, HMGCS1,
LGALS3BP, ASNS, LCP1, AP2M1, CASK, GSN, ME1, NPLOC4, CDKN1A, G6PD, TLK2, ATP6V0C, PLSCR1, PARP14, LDHA, UBE2K, GSK3B, AKR1C1, IARS1, PDIA6, RUMY4, PSMC5, ZFP36L1, PCYT1A, PSMA3,
CD44, PSMD14, PITPNB, EMC3, DRAP1, INSIG1, DAD1, TUBA1C, PNP, NARS1, PKM, MC1R, ARF4, CLTC, PSMA7, GFPT1, PDIA4, IDI1, GLA, ALDOA, ATP2A2, RHOC, HLA-A, FAU, PSMD7,
TCP1, NDRG3, ATP6V1G2-DDX39B, S100A10, PSMD12, DNAJB1, PFN2, PSMB2, CCT5, PLRG1, ATP6V0E1, ATP1B1, UFD1, TAP1, HTATIP2, CLIC1, RNA18S5, FDPSP2, RNASEK, SRXN1, PSAT1, PSMB5, HSPA1B, ZFAND5, MORF4L2,
TAF13, MAP2K1, CYB5B, RABL3, ANXA2, DYNC1H1, CTTN, ASS1, PSMC3, PPID, PSMA6, FADS1, RAB21, HSPA5, F2RL1, APPBP2, VCP, ERRFI1, TXNRD1, RIT1, RIGI, BNIP3, PPP3CA, CAP1, ARPC1B,
TALDO1, NCOA3, ACOT13, ANP32E, PSMD11, FXR2, PIP4K2C, YWHAG, IFIT1, USP41P, HLA-B, RAB5IF, WARS1, TUBA4A, BCAP31, B4GALT1, ILRUN, LIPA, PRDX1, LAP3, MSRB1, HSP90AA2P, B2M, ACTR2, CLTB,
PSMC6, TDRKH, SERPINA3, DCTN5, IFITM1, GPX3, MAFG, NRDC, PSMB1, SHISA5, PSAP, ENO2, WBP2, ETS2, AKR1C2, BPNT1, C6orf62, SRP54, HLA-E, HLA-J, STIP1, ZMYND8, GTF3C5, RAB31, TUBG1,
RDX, BST2, UBE2L6, PTGES3, IFIT3, ADRM1, RAB5A, ARL6IP1, DNAJB11, HSPA1A, MCL1, ABCB6, MYL12A, DKK1, HMGCR, TNFRSF12A, HSPA8, TIMP2, ACTG1, PALLD, AHSA1, JUNB, ATP1A1, ACLY, FLNA,
PSMD1, STAT1, COPB2, GRB2, PSMC2, GOT1, SERPINE1, GPI, TGIF1, IFNGR1, BABAM1, MMP13, KDM5B, ARF3, NXPE3, KRT81, AREG, EIF2AK2, PSMB7, NAGK, OAS1, CRABP2, DDX3X, TRIM16, UBE2Q1,
S100A11, SARS1, PFN1, YPEL5, EGR1, FAM177A1, ALDOC, SFN, PSMA4, AKR1C3, SCPEP1, UBC, S100A14, ATP6V1A, TM4SF1, HSPH1, ACTR3, TARS1, TMSB10, MYL6, SAMD8, ACTG2, PPP2CA, TRIM16L, IDH1,
ATP6V0A1, LDLR, SAT1, MAL2, EIF5, PPME1, VAT1, RUMY1, PHTF1, ITGB6, NPC1, RTN4, ESYT1, NRAS, PNPT1, CD59, ISG15, TUBA1A, IFITM3, IDS, PLAA, PHGDH, GHITM, IFI6, FTL,
HLA-C, GARS1, SLC38A2, CPE, HNRNPA3, MMADHC, SPTSSA, ZC3HAV1, TIMP1, SLC6A6, ENO1, AARS1, POMP, ID3, SHMT2, HSPD1, HLA-H, LGALS1, HSPB8, LAPTM4A, S100A6, PRKACA, PSMC4, PTPRK, NFKBIA,
USP32, ANXA2P2, SCNM1, FUT8, PFKP, EEF1A2

Down-regulated or lower (269):
HNRNPA1P10, SRP68, TACO1, H2BC12L, H2AZ2, CTDSP2, EIF4A1, GLUD1, EEF1G, HNRNPF, IPO4, DKC1, F8A1, PCBD1, DDX17, METAP2, RPL29, SELENBP1, MYC, SRSF1, TRIM28, RPL10, TMEM106C, RPSA, SLC2A1,
HNRNPK, PCBP2, SYPL1, ELAPOR1, COA1, PREX1, NPY1R, IMPDH2, NUMA1, DDX1, LITAF, GPX4, JTB, CLMN, ERGIC1, H3P6, PARD6B, RAF1, H4C3, MAT2A, SGF29, CNBP, FLNB, PDCD4, CCNI,
PPIAL4C, RPL10A, PRCC, DENND2D, IGFBP5, SYNGR2, MCM3, TOB1, RACK1, RPS6, PEMT, KRT18, MACROH2A1, HSPB1, PSPC1, RPLP0, RPS3, MBOAT1, FREM2, STARD10, ISOC1, MCM7, GUSBP9, NONO, EIF3L,
EIF3H, RPS2, PCNA, H2BC12, SNORD33, MBTPS1, RSL1D1, TSC22D3, NBN, CAPNS1, NUP205, KRT19, RN7SK, H3C7, LY6E, CD9, HNRNPR, SPDEF, SLC38A1, MEPCE, RPL13A, SNORD104, SLC39A6, SF3B3, PFDN4,
RPL8, ANP32B, DCPH1, H1-0, CCT7, ESD, MCM6, ILF2, PRPF8, EEF2, BOD1, RPL21P28, RBMX, PPIA, HNRNPA1P33, GEMIN5, IRX3, RTL8B, POLR3C, GSTM3, PRMT5, TFDP1, AMZ2P1, ANAPC5, SET,
NHERF1, NUCLEOLIN, NDUFC2, LTA4H, REEP5, H4C14, AUP1, CXXC5, MCM4, TARP, RPL23A, RPL15, HNRNPC, SRSF3, SNORD76, MYB, NOP53, TXNIP, NACA, RPL3, POLR1C, TP53, NOLC1, CCND1, COX6A1,
MIR622, GUSBP2, HNRNPA1P6, HNRNPA1L2, SFPQ, SUMO3, RPL13AP5, RPS8, ZFAS1, FUS, RPL5, RPL11, H2AC21, GOT2, TMBIM4, DIMT1, SDC4, H3C2, MT2A, NAP1L1, EI24, CRTAP, DHRS4, H4C5, ATP5MC2,
EIF3B, CERS2, PDZK1, DDX5, XBP1, THOC7, ARHGAP1, PTRHD1, AAAS, MRPL9, GATA3, GRHL2, IFT46, RPSAP19, PABPC1, BAMBI, ITPK1, EMP2, POLD2, IGFBP4, ITGB5, VPS72, UNG, SIAH2, RPL4,
ZMYND11, GFRA1, RPL14, MRPS2, THG1L, AKAP1, RPL18, EIF4H, SCIN, RPS16, MEST, NHP2, PPT1, PPP1CC, NELFCD, SLC25A6, BRIX1, RPL36A, TFAP2C, EEF1A1, COX6C, CALM1, KRT8, EIF4B, UBTF,
FBP1, GTF2I, RPS3A, PTDSS1, PGR, TPD52L1, VPS51, UBE2Z, SNHG29, RPL12, RPS4X, RPSAP15, HMGN2, GREB1, IL20, G3BP1, SMARCE1, SRSF2, PTMA, KCTD3, SLC12A2, NOTCH2, RMRP, NPM1, KCNK5,
BCAS3, APEX1, KLHDC3, PRMT6, H2AC8, ECH1, H2BC14, RPS27, SLC7A5, RHOB, SRM, TMEM109, CDV3, ODC1, ZDHHC16, PA2G4, CDH1, RPL7, SNHG32
